Organism: Homo sapiens
Source: Enrichr library LINCS L1000 Chem Pert
Set type: genes differentially expressed after treatment with a drug or compound
Resource: https://clue.io/

Up-regulated or higher (130):
- ABCC5 (ATP binding cassette subfamily C member 5)
- ACKR3 (atypical chemokine receptor 3)
- ADIRF (adipogenesis regulatory factor)
- AKR1C1 (aldo-keto reductase family 1 member C1)
- AKR1C2 (aldo-keto reductase family 1 member C2)
- AOPEP (aminopeptidase O (putative))
- ASPN (asporin)
- ATF3 (activating transcription factor 3)
- BBS1 (Bardet-Biedl syndrome 1)
- BNIP3L (BCL2 interacting protein 3 like)
- BST2 (bone marrow stromal cell antigen 2)
- BTG1 (BTG anti-proliferation factor 1)
- C1R (complement C1r)
- C1RL (complement C1r subcomponent like)
- C3 (complement C3)
- CA12 (carbonic anhydrase 12)
- CAPN1 (calpain 1)
- CBLB (Cbl proto-oncogene B)
- CFB (complement factor B)
- CFD (complement factor D)
- CLU (clusterin)
- COBLL1 (cordon-bleu WH2 repeat protein like 1)
- COL1A1 (collagen type I alpha 1 chain)
- COL4A5 (collagen type IV alpha 5 chain)
- CRIP1 (cysteine rich protein 1)
- CYB5R1 (cytochrome b5 reductase 1)
- CYP1A1 (cytochrome P450 family 1 subfamily A member 1)
- CYP4B1 (cytochrome P450 family 4 subfamily B member 1)
- DCN (decorin)
- DDR1 (discoidin domain receptor tyrosine kinase 1)
- DEFB1 (defensin beta 1)
- DNAJB2 (DnaJ heat shock protein family (Hsp40) member B2)
- EFEMP1 (EGF-like fibulin extracellular matrix protein 1)
- EFNA1 (ephrin A1)
- EPHX1 (epoxide hydrolase 1)
- F13A1 (coagulation factor XIII A chain)
- FBLN1 (fibulin 1)
- FGF9 (fibroblast growth factor 9)
- FILIP1L (filamin A interacting protein 1 like)
- FOSL2 (FOS like 2, AP-1 transcription factor subunit)
- GAA (alpha glucosidase)
- GATA3 (GATA binding protein 3)
- GLUL (glutamate-ammonia ligase)
- GOLGA8A (golgin A8 family member A)
- GPNMB (glycoprotein nmb)
- H1-2 (H1.2 linker histone, cluster member)
- H2AC6 (H2A clustered histone 6)
- H2BC12 (H2B clustered histone 12)
- H2BC5 (H2B clustered histone 5)
- HPGD (15-hydroxyprostaglandin dehydrogenase)
- HSPB8 (heat shock protein family B (small) member 8)
- IFI27 (interferon alpha inducible protein 27)
- IFITM1 (interferon induced transmembrane protein 1)
- IGFBP2 (insulin like growth factor binding protein 2)
- IGFBP3 (insulin like growth factor binding protein 3)
- IGFBP5 (insulin like growth factor binding protein 5)
- ISG15 (ISG15 ubiquitin like modifier)
- KLHL24 (kelch like family member 24)
- KRT13 (keratin 13)
- KRT19 (keratin 19)
- KRT8 (keratin 8)
- LTBP1 (latent transforming growth factor beta binding protein 1)
- MAOA (monoamine oxidase A)
- MARCHF2 (membrane associated ring-CH-type finger 2)
- METRN (meteorin, glial cell differentiation regulator)
- MME (membrane metalloendopeptidase)
- MTSS1 (MTSS I-BAR domain containing 1)
- MUC1 (mucin 1, cell surface associated)
- MXRA5 (matrix remodeling associated 5)
- MYL9 (myosin light chain 9)
- NEBL (nebulette)
- NFE2L1 (NFE2 like bZIP transcription factor 1)
- NUPR1 (nuclear protein 1, transcriptional regulator)
- OLR1 (oxidized low density lipoprotein receptor 1)
- ORAI3 (ORAI calcium release-activated calcium modulator 3)
- P4HTM (prolyl 4-hydroxylase, transmembrane)
- PAN2 (poly(A) specific ribonuclease subunit PAN2)
- PBXIP1 (PBX homeobox interacting protein 1)
- PDCD4 (programmed cell death 4)
- PDGFD (platelet derived growth factor D)
- PIK3C2B (phosphatidylinositol-4-phosphate 3-kinase catalytic subunit type 2 beta)
- PIK3R1 (phosphoinositide-3-kinase regulatory subunit 1)
- PNRC1 (proline rich nuclear receptor coactivator 1)
- PPL (periplakin)
- PRSS8 (serine protease 8)
- RAB25 (RAB25, member RAS oncogene family)
- RARRES1 (retinoic acid receptor responder 1)
- RARRES2 (retinoic acid receptor responder 2)
- RASGRP1 (RAS guanyl releasing protein 1)
- RBKS (ribokinase)
- RETREG1 (reticulophagy regulator 1)
- RIPOR2 (RHO family interacting cell polarization regulator 2)
- S100A4 (S100 calcium binding protein A4)
- SCNN1A (sodium channel epithelial 1 subunit alpha)
- SCPEP1 (serine carboxypeptidase 1)
- SELENBP1 (selenium binding protein 1)
- SERPINF1 (serpin family F member 1)
- SH3YL1 (SH3 and SYLF domain containing 1)
- SLC15A2 (solute carrier family 15 member 2)
- SLC16A7 (solute carrier family 16 member 7)
- SLC1A1 (solute carrier family 1 member 1)
- SLC6A8 (solute carrier family 6 member 8)
- SLCO2A1 (solute carrier organic anion transporter family member 2A1)
- SPATA20 (spermatogenesis associated 20)
- SPINT1 (serine peptidase inhibitor, Kunitz type 1)
- SPINT2 (serine peptidase inhibitor, Kunitz type 2)
- STC1 (stanniocalcin 1)
- STK26 (serine/threonine kinase 26)
- SULF1 (sulfatase 1)
- SULT1A1 (sulfotransferase family 1A member 1)
- SULT1A2 (sulfotransferase family 1A member 2)
- SYBU (syntabulin)
- SYNE2 (spectrin repeat containing nuclear envelope protein 2)
- TCEAL4 (transcription elongation factor A like 4)
- TM7SF2 (transmembrane 7 superfamily member 2)
- TMT1A (thiol methyltransferase 1A)
- TNFSF10 (TNF superfamily member 10)
- TNS1 (tensin 1)
- TP53I3 (tumor protein p53 inducible protein 3)
- TPM1 (tropomyosin 1)
- TRIM16 (tripartite motif containing 16)
- TRIM22 (tripartite motif containing 22)
- TRIM29 (tripartite motif containing 29)
- TSC22D3 (TSC22 domain family member 3)
- UST (uronyl 2-sulfotransferase)
- VAMP8 (vesicle associated membrane protein 8)
- WDR45 (WD repeat domain 45)
- YPEL5 (yippee like 5)
- ZBTB16 (zinc finger and BTB domain containing 16)
- ZNF91 (zinc finger protein 91)

Down-regulated or lower (187):
ALDH1A3, ANP32E, APOBEC3B, ASF1B, ASPM, ATAD2, AURKA, AZGP1, BIRC5, BUB1, CCNA2, CCNB2, CCND1, CCNF, CDC20, CDC25A, CDC25B, CDC6, CDCA3, CDCA4, CDCA8, CDK1, CDKN2C, CDKN3, CENPA,
CENPE, CENPF, CENPN, CENPU, CEP55, CHI3L1, CKS1B, CSE1L, DBF4, DCK, DEPDC1, DLGAP5, DNAJC9, DONSON, DTL, DUSP4, DUSP5, DUSP6, ECT2, EGR1, EGR2, EGR3, EIF4EBP1, ELOVL2, ENC1,
ESPL1, ETV1, ETV5, EXO1, EXOSC9, EZH2, FANCG, FANCI, FBXO5, FEN1, FOSL1, FOXM1, GAL, GALNT3, GINS1, GINS2, GTSE1, H2AX, H2AZ1, H4C3, HBEGF, HJURP, HMGA1, HMGA2, HMGB2,
HMMR, HSD17B2, IER3, IFRD2, IL1R2, ITGB5, KIF11, KIF14, KIF15, KIF18B, KIF20A, KIF4A, KPNA2, LAMP5, LAP3, LBR, LIF, LIG1, LMNB1, MAD2L1, MAFF, MCM10, MCM2, MCM3, MCM4,
MCM5, MCM6, MCM7, MELK, MKI67, MTHFD1, MYBL2, MYBPC1, NAV3, NCAPG, NCAPG2, NCAPH, NDC80, NEIL3, NEK2, NETO2, NFIB, NT5E, ORC6, PARP2, PBK, PCLAF, PCNA, PDE4B, PHGDH,
PHLDA1, PHLDA2, PLK1, PLK4, POLE2, PRC1, PRIM1, PSAT1, PTPRN2, PTTG1, RAC2, RACGAP1, RAD51, RAD51AP1, RANBP1, RFC2, RFC3, RFC4, RFC5, RRM1, RRM2, SACS, SERPINE2, SFRP1, SH2B3,
SHCBP1, SLBP, SLC20A1, SMC4, SNAP25, SNRPB, SOX9, SPAG5, SPC25, SPDL1, SPHK1, SPRY2, SPRY4, SRM, STEAP1, SUV39H1, TACC3, TK1, TM4SF1, TMEM97, TMPO, TOP2A, TPX2, TRIP13, TTK,
TUBB, TUBB3, TUBB4B, TYMS, UAP1, UBE2C, UBE2S, UPP1, USP1, VRK1, YKT6, ZWINT

Set: LJP005 MCF10A 24H-trametinib-0.37
